Organism: Homo sapiens
Source: Harmonizome dataset Carcinogenome Chemical Perturbation Carcinogenicity Signatures
Set type: small molecule perturbation
Association: gene-small molecule perturbation associations by differential expression of gene following small molecule perturbation
Measurement: gene expression by L1000 assay

Increased expression (28):
NUDT9 ATP11B ADRB2 MLLT11 PPP1R13B PPARG MELK SNAP25 GSTZ1 LCN2 BZW2 ABCC5 UGDH CHMP6 CIAO3 PLS1 IKZF1 HSPA1A HERC6 HOXA10 SMIM40 UBQLN2 TXNRD1 PMM2 ABCB6
POLE2 JADE2 ABHD4

Decreased expression (19):
- SLC35F2 (solute carrier family 35 member F2)
- DNAJA3 (DnaJ heat shock protein family (Hsp40) member A3)
- PCCB (propionyl-CoA carboxylase subunit beta)
- MAP7 (microtubule associated protein 7)
- MRPS16 (mitochondrial ribosomal protein S16)
- CDKN1B (cyclin dependent kinase inhibitor 1B)
- GTPBP8 (GTP binding protein 8)
- ANKRD10 (ankyrin repeat domain 10)
- HSD17B11 (hydroxysteroid 17-beta dehydrogenase 11)
- PCK2 (phosphoenolpyruvate carboxykinase 2, mitochondrial)
- ZDHHC6 (zDHHC palmitoyltransferase 6)
- DNAJB6 (DnaJ heat shock protein family (Hsp40) member B6)
- CCNB1 (cyclin B1)
- WASHC4 (WASH complex subunit 4)
- SLC7A5 (solute carrier family 7 member 5)
- ITFG1 (integrin alpha FG-GAP repeat containing 1)
- XPNPEP3 (X-prolyl aminopeptidase 3)
- YME1L1 (YME1 like 1 ATPase)
- ATP6V1D (ATPase H+ transporting V1 subunit D)

Gene list: CRCGN012_HEPG2_24H:H09
BRD-K88965984 10.0 um perturbation at 24 h in HEPG2 (Carcinogenome)
